Cyclosporin A_SW 1088
Homo sapiens, Harmonizome dataset Tahoe Therapeutics Tahoe 100M Perturbation Atlas

Cyclosporin A perturbation in SW 1088 cell line (Tahoe Therapeutics)

Set type: drug perturbation
Association: gene-drug perturbation associations by differential expression of gene following drug perturbation
Measurement: gene expression by RNA-seq

Increased expression (100):
- COL6A3 (collagen type VI alpha 3 chain)
- MYH9 (myosin heavy chain 9)
- TRIO (trio Rho guanine nucleotide exchange factor)
- VEGFA (vascular endothelial growth factor A)
- GBE1 (1,4-alpha-glucan branching enzyme 1)
- NDRG1 (N-myc downstream regulated 1)
- ELL2 (elongation factor for RNA polymerase II 2)
- KCNMA1 (potassium calcium-activated channel subfamily M alpha 1)
- COPA (coat protein complex I subunit alpha)
- CDH13 (cadherin 13)
- FNDC3B (fibronectin type III domain containing 3B)
- B2M (beta-2-microglobulin)
- HUWE1 (HECT, UBA and WWE domain containing E3 ubiquitin protein ligase 1)
- SBF2 (SET binding factor 2)
- F3 (coagulation factor III, tissue factor)
- PLEC (plectin)
- COL5A1 (collagen type V alpha 1 chain)
- ZC3HAV1 (zinc finger CCCH-type containing, antiviral 1)
- TMEM165 (transmembrane protein 165)
- UBA6 (ubiquitin like modifier activating enzyme 6)
- FN1 (fibronectin 1)
- ITGA5 (integrin subunit alpha 5)
- IGFBP3 (insulin like growth factor binding protein 3)
- PDIA3 (protein disulfide isomerase family A member 3)
- JARID2 (jumonji and AT-rich interaction domain containing 2)
- LPP (LIM domain containing preferred translocation partner in lipoma)
- PABPC1 (poly(A) binding protein cytoplasmic 1)
- UBR5 (ubiquitin protein ligase E3 component n-recognin 5)
- LIMS1 (LIM zinc finger domain containing 1)
- CD44 (CD44 molecule (IN blood group))
- SOD2 (superoxide dismutase 2)
- CXCL8 (C-X-C motif chemokine ligand 8)
- RERE (arginine-glutamic acid dipeptide repeats)
- MSN (moesin)
- ITGA3 (integrin subunit alpha 3)
- PALM2AKAP2 (PALM2 and AKAP2 fusion)
- SRGAP1 (SLIT-ROBO Rho GTPase activating protein 1)
- ERRFI1 (ERBB receptor feedback inhibitor 1)
- PSD3 (pleckstrin and Sec7 domain containing 3)
- EEF2 (eukaryotic translation elongation factor 2)
- ATP13A3 (ATPase 13A3)
- TNIP1 (TNFAIP3 interacting protein 1)
- HMGA2 (high mobility group AT-hook 2)
- ITGA2 (integrin subunit alpha 2)
- BCAR1 (BCAR1 scaffold protein, Cas family member)
- LOC112694756 (uncharaterized LOC112694756)
- MAP4K4 (mitogen-activated protein kinase kinase kinase kinase 4)
- MMP12 (matrix metallopeptidase 12)
- KAZN (kazrin, periplakin interacting protein)
- SND1 (staphylococcal nuclease and tudor domain containing 1)
- GRB10 (growth factor receptor bound protein 10)
- SPTBN1 (spectrin beta, non-erythrocytic 1)
- HNRNPU (heterogeneous nuclear ribonucleoprotein U)
- ESYT2 (extended synaptotagmin 2)
- TENT2 (terminal nucleotidyltransferase 2)
- FUS (FUS DNA/RNA binding protein)
- HIVEP2 (HIVEP zinc finger 2)
- B4GALT5 (beta-1,4-galactosyltransferase 5)
- STC2 (stanniocalcin 2)
- PTPN12 (protein tyrosine phosphatase non-receptor type 12)
- FLNA (filamin A)
- FNIP1 (folliculin interacting protein 1)
- SMTN (smoothelin)
- EXT1 (exostosin glycosyltransferase 1)
- ARHGAP32 (Rho GTPase activating protein 32)
- SEPTIN9 (septin 9)
- NUMA1 (nuclear mitotic apparatus protein 1)
- LRRFIP1 (LRR binding FLII interacting protein 1)
- EIF1 (eukaryotic translation initiation factor 1)
- IGF2BP2 (insulin like growth factor 2 mRNA binding protein 2)
- PTGES2 (prostaglandin E synthase 2)
- RBFOX2 (RNA binding fox-1 homolog 2)
- ARHGEF10 (Rho guanine nucleotide exchange factor 10)
- IL6 (interleukin 6)
- BHLHE40 (basic helix-loop-helix family member e40)
- PDIA6 (protein disulfide isomerase family A member 6)
- P4HB (prolyl 4-hydroxylase subunit beta)
- EGFR (epidermal growth factor receptor)
- SPAG9 (sperm associated antigen 9)
- CTNNB1 (catenin beta 1)
- IFIT2 (interferon induced protein with tetratricopeptide repeats 2)
- NPTN (neuroplastin)
- CTNNA1 (catenin alpha 1)
- PRRC2B (proline rich coiled-coil 2B)
- FMNL2 (formin like 2)
- S100A10 (S100 calcium binding protein A10)
- SLC41A2 (solute carrier family 41 member 2)
- HOOK2 (hook microtubule tethering protein 2)
- PRPF8 (pre-mRNA processing factor 8)
- IARS1 (isoleucyl-tRNA synthetase 1)
- SEPTIN2 (septin 2)
- UBE2E2 (ubiquitin conjugating enzyme E2 E2)
- ARRDC3 (arrestin domain containing 3)
- HNRNPA1 (heterogeneous nuclear ribonucleoprotein A1)
- RPS12 (ribosomal protein S12)
- APBB2 (amyloid beta precursor protein binding family B member 2)
- ENO1 (enolase 1)
- PDXK (pyridoxal kinase)
- CLMP (CXADR like cell adhesion molecule)
- SNX9 (sorting nexin 9)

Decreased expression (100):
GAPDH, TMSB10, HSPA5, MT1X, FAF1, SEMA5A, MARCKS, SERPINE1, VCL, SERPINE2, SMAD3, MT2A, AP3B1, S100A6, RPS24, CAPZA1, COL1A1, TGFBI, CCNI, PARP4, PALLD, CYP1B1, PCM1, S100A9, NIPBL,
IGFBP5, CLINT1, GLIS3, GRIK5, CDK13, PTPN1, LOX, RPLP1, RPS19, PIK3R1, DUSP6, BRAF, SETBP1, CALD1, EIF2AK1, TPM4, TMEM158, WDPCP, RPS5, RPL37, SLC38A2, CDK6, RAD21, UBE2V1, NKTR,
TXNIP, KDM3A, EIF5B, RAB1A, CDC73, ENAH, UBC, ZNF292, AKAP9, TM9SF3, ALCAM, HNRNPK, RAB2A, DDX5, H3-3B, VMP1, BLZF1, VKORC1L1, FBXW11, VHL, MBD5, APPBP2, ZFAND3, FMN1, MAP3K5,
WBP11, CFDP1, MIB1, MPHOSPH8, EFNA5, ITPR2, SAR1A, PURA, CERT1, ANAPC5, CLOCK, PHKB, STAG2, RRBP1, TAS2R14, FKBP10, CLEC1B, FCHO2, SEZ6L2, GNAQ, DISC1, RAB7A, TMEM14B, HMGB1, ACSL4
